Organism: Homo sapiens
Source: Enrichr library LINCS L1000 Chem Pert
Set type: genes differentially expressed after treatment with a drug or compound
Resource: https://clue.io/

Up-regulated or higher (27):
- GDF15 (growth differentiation factor 15)
- KIF14 (kinesin family member 14)
- SYT1 (synaptotagmin 1)
- CD55 (CD55 molecule (Cromer blood group))
- BTG3 (BTG anti-proliferation factor 3)
- XIST (X inactive specific transcript)
- SST (somatostatin)
- LAPTM4B (lysosomal protein transmembrane 4 beta)
- SCGB2A1 (secretoglobin family 2A member 1)
- MIA (MIA SH3 domain containing)
- TFRC (transferrin receptor)
- CSNK1E (casein kinase 1 epsilon)
- DKK1 (dickkopf Wnt signaling pathway inhibitor 1)
- CLDN4 (claudin 4)
- VEGFA (vascular endothelial growth factor A)
- ITPR3 (inositol 1,4,5-trisphosphate receptor type 3)
- MAFF (MAF bZIP transcription factor F)
- MAMLD1 (mastermind like domain containing 1)
- SLPI (secretory leukocyte peptidase inhibitor)
- MUC16 (mucin 16, cell surface associated)
- RGCC (regulator of cell cycle)
- TIPARP (TCDD inducible poly(ADP-ribose) polymerase)
- WT1 (WT1 transcription factor)
- PXDN (peroxidasin)
- COL1A1 (collagen type I alpha 1 chain)
- IFI27 (interferon alpha inducible protein 27)
- MYH10 (myosin heavy chain 10)

Down-regulated or lower (41):
AQP3, AZGP1, BLNK, CCL18, CEACAM6, COG2, CTSS, CTSZ, CXCL9, DBI, DDX3Y, EIF1AY, FABP4, FHL1, FXYD3, GALNT7, GNAI1, GPM6B, H1-2, H2BC12, H2BC12L, H2BC8, IGL, INSIG1, JADE2,
KRT15, LTF, LYZ, MTCL1, MTSS1, S100A2, SLC7A7, SMPDL3A, SORL1, SPRR1B, SQLE, SYNM, TCF4, TFF3, TFPI, ZBTB18

Set: LJP005 SKBR3 3H-linsitinib-10
